Set: Phenylephrine (hydrochloride)_Hs 766T
Species: Homo sapiens
Database: Harmonizome dataset Tahoe Therapeutics Tahoe 100M Perturbation Atlas
Description: Phenylephrine (hydrochloride) perturbation in Hs 766T cell line (Tahoe Therapeutics)
Set type: drug perturbation
Association: gene-drug perturbation associations by differential expression of gene following drug perturbation
Measurement: gene expression by RNA-seq

Increased expression (100):
NAMPT CLU B2M ESYT2 FKBP5 MT2A RBM39 ANXA1 HSP90AB1 KRT6A EZR EMP1 ANLN KTN1 TOP1 STC1 MYOF NPM1 TXNIP AKAP13 MT1X NDRG1 ENO1 ZMYND8 PTMA
AHNAK TPM3 DSTN PGK1 SQLE TMSB4X GOLGA4 ARL6IP1 APLP2 ITCH TOP2A SPAG9 KRT17 CANX YWHAZ ARRDC3 EFHD2 ACSL3 P4HA1 ATP1A4 SERPINE1 RSL1D1 ACBD3 MORF4L2 MSN
PTPN1 CALM2 NFATC2 MEF2A ARFGEF2 BIRC2 LRRFIP1 BZW1 PRRC2C RNF19B GNAI3 GPRC5A ETS2 CUL4B NUCKS1 SLK IRS2 SERINC3 KDM3A WASF2 SET YBX3 SBF2 EIF1 ZFP36L1
RICTOR YAP1 DPM1 NIPBL KDM7A TNIP1 COPB1 ZBTB43 RAB2A CTNNB1 SUCO MBNL2 KLF6 PTPN12 PRKDC MCL1 COG5 CEP350 RPS6 TPR PNRC1 RB1CC1 TPX2 PJA2 FTH1

Decreased expression (100):
- IL1RAPL1 (interleukin 1 receptor accessory protein like 1)
- CD55 (CD55 molecule (Cromer blood group))
- DPYD (dihydropyrimidine dehydrogenase)
- PDLIM5 (PDZ and LIM domain 5)
- PODXL (podocalyxin like)
- SULF1 (sulfatase 1)
- TIMP3 (TIMP metallopeptidase inhibitor 3)
- SLC35F3 (solute carrier family 35 member F3)
- HSPG2 (heparan sulfate proteoglycan 2)
- ASPH (aspartate beta-hydroxylase)
- AOPEP (aminopeptidase O (putative))
- FOXO1 (forkhead box O1)
- LAMA5 (laminin subunit alpha 5)
- MECOM (MDS1 and EVI1 complex locus)
- MBNL1 (muscleblind like splicing regulator 1)
- PALLD (palladin, cytoskeletal associated protein)
- NRG1 (neuregulin 1)
- FOXP1 (forkhead box P1)
- PALM2AKAP2 (PALM2 and AKAP2 fusion)
- SULF2 (sulfatase 2)
- ADAMTS16 (ADAM metallopeptidase with thrombospondin type 1 motif 16)
- DDX60L (DExD/H-box 60 like)
- EPB41L1 (erythrocyte membrane protein band 4.1 like 1)
- NHS (NHS actin remodeling regulator)
- CDH11 (cadherin 11)
- CSMD2 (CUB and Sushi multiple domains 2)
- INTS6 (integrator complex subunit 6)
- FLNA (filamin A)
- RIGI (RNA sensor RIG-I)
- RCOR1 (REST corepressor 1)
- ZNFX1 (zinc finger NFX1-type containing 1)
- KCNMA1 (potassium calcium-activated channel subfamily M alpha 1)
- ITGA3 (integrin subunit alpha 3)
- GAPDH (glyceraldehyde-3-phosphate dehydrogenase)
- EIF4G3 (eukaryotic translation initiation factor 4 gamma 3)
- MAML2 (mastermind like transcriptional coactivator 2)
- ST3GAL6 (ST3 beta-galactoside alpha-2,3-sialyltransferase 6)
- ZMIZ1 (zinc finger MIZ-type containing 1)
- NEK7 (NIMA related kinase 7)
- EGFR (epidermal growth factor receptor)
- IFITM1 (interferon induced transmembrane protein 1)
- DNAJC18 (DnaJ heat shock protein family (Hsp40) member C18)
- MTAP (methylthioadenosine phosphorylase)
- NT5C2 (5'-nucleotidase, cytosolic II)
- ARHGAP29 (Rho GTPase activating protein 29)
- NFAT5 (nuclear factor of activated T cells 5)
- DOK5 (docking protein 5)
- PLEC (plectin)
- HIVEP3 (HIVEP zinc finger 3)
- ANO1 (anoctamin 1)
- MYO10 (myosin X)
- DST (dystonin)
- MEIS2 (Meis homeobox 2)
- AFAP1L2 (actin filament associated protein 1 like 2)
- RAD51B (RAD51 paralog B)
- ADAMTS6 (ADAM metallopeptidase with thrombospondin type 1 motif 6)
- EXT1 (exostosin glycosyltransferase 1)
- HERC4 (HECT and RLD domain containing E3 ubiquitin protein ligase 4)
- KIAA1671 (KIAA1671)
- LOC112694756 (uncharaterized LOC112694756)
- PTPN13 (protein tyrosine phosphatase non-receptor type 13)
- CORO2A (coronin 2A)
- DLGAP4 (DLG associated protein 4)
- ACTN1 (actinin alpha 1)
- CDH6 (cadherin 6)
- EXOC6B (exocyst complex component 6B)
- ARHGAP23 (Rho GTPase activating protein 23)
- AMOTL1 (angiomotin like 1)
- AGMO (alkylglycerol monooxygenase)
- PARP14 (poly(ADP-ribose) polymerase family member 14)
- DUSP4 (dual specificity phosphatase 4)
- ITGBL1 (integrin subunit beta like 1)
- DDX17 (DEAD-box helicase 17)
- SLC12A6 (solute carrier family 12 member 6)
- BLCAP (BLCAP apoptosis inducing factor)
- SAMD9 (sterile alpha motif domain containing 9)
- TTC28 (tetratricopeptide repeat domain 28)
- MPRIP (myosin phosphatase Rho interacting protein)
- RASAL2 (RAS protein activator like 2)
- IQCJ-SCHIP1 (IQCJ-SCHIP1 readthrough)
- GRB10 (growth factor receptor bound protein 10)
- PDE4D (phosphodiesterase 4D)
- RALY (RALY heterogeneous nuclear ribonucleoprotein)
- FUT8 (fucosyltransferase 8)
- FLNB (filamin B)
- RHOJ (ras homolog family member J)
- SOX13 (SRY-box transcription factor 13)
- CTBP2 (C-terminal binding protein 2)
- DOCK4 (dedicator of cytokinesis 4)
- RNF217 (ring finger protein 217)
- RABGAP1L (RAB GTPase activating protein 1 like)
- SEMA4A (semaphorin 4A)
- PLXNA2 (plexin A2)
- HDAC9 (histone deacetylase 9)
- LRRC8A (leucine rich repeat containing 8 VRAC subunit A)
- CNTNAP3 (contactin associated protein family member 3)
- SLC6A6 (solute carrier family 6 member 6)
- PDGFA (platelet derived growth factor subunit A)
- KLF12 (KLF transcription factor 12)
- SP100 (SP100 nuclear body protein)
